Gene list: dolastatin-10
Species: Homo sapiens
Database: Harmonizome dataset LINCS L1000 CMAP Chemical Perturbation Consensus Signatures
Set type: small molecule perturbation
Association: gene-small molecule associations by differential expression of gene following small molecule perturbation
Measurement: gene expression by L1000 assay

Increased expression (1):
- TPM1 (tropomyosin 1)
